Gene list: IFT57
Organism: Homo sapiens
Source: Harmonizome dataset CM4AI KOLF21J CRISPRi Gene Perturbation Atlas
Set type: gene perturbation
Association: gene-gene perturbation associations by differential expression of gene A following perturbation of gene B
Measurement: gene expression by RNA-seq
intraflagellar transport 57.  (NCBI Entrez Gene Database, 55081)

Increased expression (237):
HBZ, SLC2A7, ASB9, POSTN, HRCT1, ODF1, MAMLD1, NHLRC4, MRC1, PCDHGB4, GPR50, SP100, GCM2, FAM90A1, HEATR9, R3HDML, KCNE2, TDO2, RIPPLY2, KRT86, CBLIF, TEX12, BMX, VN1R1, VN1R2,
MAGEA2, ADIPOQ, ZFP57, JAML, EPPIN, BHLHE23, TBX15, GJA3, NXPH4, PPBP, CD274, LY86, SOX1, PDE6H, SLC5A1, OR52H1, PNPT1, EIF2S3B, AMTN, ADTRP, CFAP157, C8orf89, PCDH8, SLC28A3, KHDC3L,
TBC1D3I, OR9H1, FABP12, SLC39A12, ADAD1, H2BW2, C6orf58, GFAP, SIGLEC1, DUSP29, OLFM4, TUBB8, PCDHB11, SHCBP1L, SCNN1G, SPRR2A, SPATA22, LY6H, KHDC1L, ARL14EPL, C3AR1, ROPN1, ZAR1L, UTS2, TSPAN1,
WNT16, SMLR1, DNAAF1, CXCL13, APOBEC3A, ADRB1, CLDN16, BDKRB2, A4GNT, PGLYRP2, NPFF, MYOT, VSIR, ATP13A5, ELAVL4, PRKAG3, GRXCR1, P2RY6, PDILT, H3-5, HDC, SLC35D2, LYLDT1, TLR7, GBP6,
CXCL16, C3orf80, CLDN9, VIT, TUBA3D, GPR6, TMIGD2, ERICH3, GRIN1, KCNA6, KLHL6, S100A14, THTPA, AQP6, NOX1, SEMG1, EBF4, PHOX2A, DNAJC22, AGR2, PRSS55, OR1B1, BOLL, ZNF474, KRT17,
CLEC7A, CDHR5, TBC1D10C, GOLGA6B, GCGR, CSF1R, GSC2, NYX, TM4SF19, GBX1, NPY2R, DRC1, IGLL1, CTSS, ITGB3, WFDC8, IL36R, IRGM, DRD1, SHISA8, SEC14L3, COL6A5, EPGN, SLC36A2, STMND1,
TGM5, SLC10A5, GRAPL, CYP4B1, GOLGA8R, IRX1, THEM5, XCR1, PASD1, LAMP5, BPIFC, KIAA1755, HHIPL2, LOC105378220, PDGFD, PPP1R3G, FITM1, SPACA3, CHRNB3, LSM2, MAP3K5, ADRA2A, RBMS3, HESX1, ZUP1,
PPHLN1, PLXNB2, ANKRD28, NYNRIN, EIF4H, SUGT1, KBTBD6, FASTKD3, PPDPF, TNKS2, ZSWIM9, C8orf58, ANAPC16, SIMC1, MTMR11, KDM4A, SCYL1, ZNF623, DSTYK, HUS1, RNF7, BCLAF1, C4orf46, TMEM97, TM9SF3,
CEP72, CRX, DHX36, HIGD2A, GPBP1L1, UVSSA, DIRAS1, PMVK, TMEM64, EFEMP1, LENG1, TMEM9, TEX22, HES1, SWAP70, NAE1, RBM12, FAM240C, OPTC, NTSR1, PRDM16, PRB2, NKAIN4, CACNG4, UBE2Q1,
NBPF15, TAP1, POU5F1, NXN, HSPA9, RUBCN, FGFR2, UBE2C, MCM4, OPLAH, MYOZ3, HECW2

Decreased expression (117):
GET4, SFRP4, KLK5, ITIH4, ADAMTS9, RAB37, DOK7, AMER2, GPR85, PRAP1, HSPA1L, GPSM3, OR2A7, GNAT2, RNF4, SLC5A9, PDE6A, PRG2, IFT57, DNAJB7, SMG8, SFTPD, RSPH10B, PRM1, SPI1,
IGFBP7, MATCAP2, GOLGA6L7, KCNA7, CPSF1, CDHR4, SPRING1, SH3RF2, DONSON, ECT2, SPEN, ZNF708, SRSF1, BGLAP, RCOR3, PCLAF, PURB, TRIM26, EPB41L2, PRELID3A, ZNF37A, MYCN, CPM, PSKH1, GABRB3,
MPZL1, MRGPRF, SDAD1, POLR2C, AOPEP, REC114, QTGAL, ASB18, STRIT1, NSG2, DOCK5, SYK, NT5E, PRSS35, RAPSN, DEGS2, ERICH6B, CNTN3, NINJ1, FAN1, DGAT1, SHLD2, OXSR1, PTPRA, SLC16A7,
PSMD12, SIGLEC10, C17orf58, SOX30, DPY19L2, MFNG, DRD3, THSD1, PLAC8, FNDC7, CHCHD2, SLC25A15, CREB3L1, PPFIBP1, TK2, ITPR3, NTN4, CAPN15, DMGDH, DENND4C, NCBP3, WASHC3, KAT2A, DHX57, CAMKMT,
ACAD8, HYCC1, STAMBP, MOSPD2, PPIH, SLC13A3, KCNB2, IGSF9B, UGGT2, FAM114A2, SZRD1, NAA38, AEBP1, VPS16, SFT2D2, TCF3, CANT1
